CPC005 MCF7 6H-dilazep dihydrochloride-10.0
Homo sapiens, Enrichr library LINCS L1000 Chem Pert

Set type: genes differentially expressed after treatment with a drug or compound
Resource: https://clue.io/

Up-regulated or higher (8):
DSG2, HBS1L, NOTCH1, MBNL1, ZNF783, C19orf53, ZNHIT2, ENDOU

Down-regulated or lower (13):
ACTL7A, APBB3, CSN2, DVL2, EDA2R, EIF3M, GPR161, INF2, KNG1, NRIP3, PKLR, WNT7A, WSB2
